Gene list: BRD-K27320944
Species: Homo sapiens
Database: Harmonizome dataset LINCS L1000 CMAP Chemical Perturbation Consensus Signatures
Set type: small molecule perturbation
Association: gene-small molecule associations by differential expression of gene following small molecule perturbation
Measurement: gene expression by L1000 assay

Increased expression (175):
ARFIP2 ATP1A1 RHBDF2 BLTP2 GPX3 PER1 ATP13A2 HDAC6 THEMIS2 SPTBN1 NFIL3 VPS13D ASAP3 GYS1 WHRN PRKD2 CRYAB GSN MAP4 ALDOA PRKCD MLEC UBE2H ITPR3 CCND3
PTPN1 BAMBI YBX3 NPC1 ABTB2 KLF4 TNC DENND1C SPTLC2 SPP1 SERPINE1 LAPTM5 SOD1 ALDH18A1 KDELR1 CTNNA1 HLA-B THRAP3 HUWE1 SEL1L3 IFITM1 ATP2A2 NEDD9 HRAS RUVBL2
BEX4 PCK2 PRRC2B MATN1 RAB3D DTX4 RETSAT DBNDD1 EZR ITM2C APOE CTSD RPLP2 PARD3 DEFA6 TRAK1 HLA-E TSC22D3 LRRC59 CDK2AP2 NFE2L1 TOMM20 PAFAH1B3 ACAT1 ATF3
PAPSS2 RHOH HS6ST1 PRSS53 HSPB1 CSF1 SERPINH1 AQP1 FTL APH1A JAK1 TUBB2A CD37 SPARC SNAI1 PDCD11 SELL DDR2 STT3A GOLGA2 SLC17A9 CARS1 SF3B4 EIF5B PLA2G4C
CTSZ PYGB RPL18 B3GNT2 ACOT7 GATAD2A TUBB3 SYT2 SFTPD STX3 ITPKC VCP RPS20 DNM2 CDKN1A ART1 ST6GAL1 DHCR7 MYO1B MEN1 SCD VIM PIGR SEC14L1 PABPC1
CFAP298 TUBG1 HNRNPUL2 CWC25 KDM2A BLMH PDE4DIP HOXB3 DUSP14 LMTK2 WAC DYNC1H1 GEM CDC37 KDSR MFAP2 PRSS12 PIP4K2B IQGAP1 PSMC4 KIT CD27 NUCLEOLIN MYO15B SPAG9
RCAN1 LSS FMO2 SV2A MRC2 LIMD1 PDPR CHMP2A DDX60 GCLM CYTH2 SLC35C1 TUBA4B JAM3 KLF6 MTDH HOXB2 MMS19 DDR1 MOXD1 SYNGR2 RAPSN FLI1 HNRNPL RAB5C

Decreased expression (360):
NDUFB2-AS1, KRABD4, PYROXD1, RBL1, CSTF1, FERRY3, FCF1, TAS2R10, RFPL1S, ERI2, CCDC121, NSL1, SLC30A10, ZMYM1, ANKRD7, TMEM186, CEP63, TRAPPC13, HSPBAP1, TUBGCP3, CDH10, ARB2A, ORC5, CEP152, MORF4L1,
MED27, THAP10, ZCCHC10, ATF1, PKDREJ, YEATS4, ZNF518A, GIN1, CDH9, SPAST, ABCC10, ZFP37, DENND5B, STEEP1, MPPED2, TMBIM4, TMA16, THNSL1, MEIS2, ZNF236, FAHD2A, YARS2, PDS5B, ACP3, NUP42,
PHF14, MAGOHB, SLC35A5, ACTR3B, ATXN7L1, RPGRIP1, NAA40, GNG10, STAG3L4, TLE2, SNAPC5, AKAP10, CHKB, AAGAB, MNS1, RNF17, ZFP69B, EXOG, CCNB2, FOLH1B, FAM204A, LRRTM4, CREBL2, MED7, SFMBT1,
ICE2, ARHGAP11A, NUP54, CENPI, PDSS2, RERGL, CDC7, BRS3, SNW1, CYLC2, CILK1, COQ3, ZNF770, LCMT2, COQ7, ZSCAN12, KARS1, MRPL46, GNPTAB, HEATR3, CNKSR2, SNRNP35, CCDC134, DGKB, FAM135A,
LYRM1, NALF1, DENND1B, INTS7, LIN7C, FAM149B1, XPO4, TMEM254, KCNB2, ZNF268, PLK4, ULK2, H2AZ1, NSUN3, ELSPBP1, THAP7, FBXO4, ZNF180, THAP9, EIF4E, KIF18A, C17orf75, CEP97, TAF1B, HMGN4,
GABRG2, KIF18B, KPNA5, C2CD5, STAG1, SLC25A17, AP5S1, IFT70A, PDCL, CEP135, CNTLN, SMIM2, FAABTP, GYG1, KRIT1, CUL5, GAPDHS, CDADC1, GTPBP8, ING3, TCEAL1, MANSC1, TRPC4, SYCP2, CSTF2T,
ZFX, WDR82, AP1AR, TIGAR, TLL1, ZNF280D, IRF2, SMAD6, AP5M1, FECH, ZBTB3, ZBED8, COQ2, GABRA3, POLD3, DET1, ZNF571, NDUFAF7, CDKN2C, ANAPC13, DTWD1, ETAA1, PPM1E, UPK3A, MTMR7,
SRSF3, ZCCHC4, CDC73, CEP295, SESN1, NOVA1, MOCOS, TMEM184C, EOGT, ANGEL2, PPP2R5C, CENPN, PMFBP1, RTN1, GSTCD, ZNF410, TAX1BP3, DNAJC28, NHLRC2, ZNF234, TRIM45, TUBD1, FGF12, CCIN, DEFB126,
POLR3B, EXOSC8, IGF2BP3, RTCB, VPS50, DRC8, MC3R, ARL15, ELP4, DGCR8, KLHL20, CEP192, STEAP1, TIMM8A, TUBGCP5, IQCH, CENPQ, LLPH, NME6, DCUN1D1, ASB8, ADAM3A, KAT2B, SLC7A11, XPA,
THUMPD1, METAP1, ZFAND6, ZNF200, TIPIN, DNAJB12, CCDC144A, HMG20A, TMEM177, TMX1, NANOG, ST8SIA3, CXXC4, CBX3, CNTN1, TAS2R8, MTNAP1, KIAA0408, PAX4, RIMS1, C10orf88, HTN1, MANEA, GINS3, ZNF112,
AIRIM, NEUROD1, ZNF184, FAM13C, ZNF492, KLK2, SOCS5, CMC2, SHCBP1L, ZBTB20, PRPS1L1, ZFYVE16, DEK, ZIC1, MTHFD2L, SUV39H2, SEC22A, ZNF287, PCDHA9, ZNF764, HCRTR2, UMPS, RRP15, ZNF45, KCNN2,
RAD51, H4C1, ECT2, GPC5, LIAS, MED21, N4BP2L2, ZNF813, HOXA10, PID1, LRRC49, EXO5, NXT2, KLK3, CRISP2, MORC1, IL26, EDDM3B, LSM8, SMC5, TRMT2B, BTBD8, HUS1, HGFAC, ZNF692,
ZKSCAN5, ZNF223, MRS2, PPP2R3C, MYEF2, PARPBP, ANAPC10, TASP1, MAN1A2, RINT1, CDH18, ZNF391, SEZ6L, LANCL2, OARD1, ZNF140, MYRIP, SGCG, FAM114A2, PUS7L, KLHL23, SPATA7, GRIK1, RAD51AP1, SLC8A1,
WDR25, OBI1, GPR85, ADO, ST8SIA1, ZFP64, SAYSD1, METTL22, MRPL20, TRAPPC11, PPP4R3B, TMEM11, SEMG2, C1D, ZNF839, NDUFA5, NME8, FSTL4, LIPT1, SYNJ2BP, TEX30, BRINP1, LDLRAD4, ZNF174, UBE3A,
METTL1, SEC23A, RXYLT1, HSD17B11, HTN3, PCCB, HPS4, KIF24, SOX30, TRMT61B
